BRD-K86899078_-666_HA1E_6.0_h_10.0_um
Homo sapiens, Harmonizome dataset LINCS L1000 CMAP Signatures of Differentially Expressed Genes for Small Molecules

Set type: small molecule perturbation
Association: gene-small molecule associations by differential expression of gene following small molecule perturbation
Measurement: gene expression by L1000 assay

Increased expression (51):
SCD, KRT18, CD24, DDIT4, IDI1, ADGRG1, ANPEP, ECM1, CXCR4, INPP4B, PAM, INSIG1, CREB1, DUSP5, TNFAIP6, STC1, CYP1B1, KRT5, FABP7, MME, NIBAN1, NHERF1, CXCL12, ELK3, TXNIP,
GDF15, CD74, CRABP2, RNF128, KIF14, SEL1L3, HMGCS1, MT1X, STAT1, COQ8A, SVIL, FHL1, SPAG4, SNX10, KANK1, TGFA, 1060P11.3, CCNG2, HERPUD1, TSPAN13, CRYBG1, MSMO1, ATP2B4, ADCY7, CDKN1A,
PLAAT1

Decreased expression (21):
- AUTS2 (activator of transcription and developmental regulator AUTS2)
- CDH11 (cadherin 11)
- CHRNA3 (cholinergic receptor nicotinic alpha 3 subunit)
- COL6A1 (collagen type VI alpha 1 chain)
- DEFB1 (defensin beta 1)
- DNM1L (dynamin 1L)
- EIF5 (eukaryotic translation initiation factor 5)
- ENPP2 (ectonucleotide pyrophosphatase/phosphodiesterase 2)
- FBLN1 (fibulin 1)
- FBXL12 (F-box and leucine rich repeat protein 12)
- FOXO1 (forkhead box O1)
- GAB2 (GRB2 associated binding protein 2)
- MAGEA3 (MAGE family member A3)
- MTUS1 (microtubule associated scaffold protein 1)
- PAEP (progestagen associated endometrial protein)
- PBX3 (PBX homeobox 3)
- RCAN1 (regulator of calcineurin 1)
- RGCC (regulator of cell cycle)
- SCGB2A2 (secretoglobin family 2A member 2)
- SERPINF1 (serpin family F member 1)
- TFAP2B (transcription factor AP-2 beta)
